Set: CPC006 HT29 24H-BRD-A18763547-10.0
Species: Homo sapiens
Database: Enrichr library LINCS L1000 Chem Pert
Set type: genes differentially expressed after treatment with a drug or compound
Resource: https://clue.io/

Up-regulated or higher (183):
GCAT, C11ORF48, CCDC106, ACTG1, GLUL, PKP3, LAP3, ASRGL1, ETHE1, APOE, ERAP1, CCDC144A, BRD3OS, CREB1, ESR1, AQP1, SDHAF3, NEUROG3, CASP6, SH3BP5, REG1CP, SORBS3, DDX31, PTK2B, REEP5,
DYNLT1, FAAP100, CPA2, ANGPT2, EPOR, ACP1, HSPG2, EPHA3, HOMER2, DPM2, GPR22, HIGD2A, PMM2, DCAF10, FBXL12, CAV2, DAG1, CCR9, ITGB6, COL1A1, CDH3, TMEM39B, VAV3, DDX23, CEP76,
MAIP1, GUCY1B1, CCL25, ESR2, CEBPD, UNC93B1, INPP5D, PRKAG2, BARX1, POLD4, BTG3, GABRB3, HLF, CDHR1, CAV3, CENPI, EZH1, ADH5, ALG8, ATP2C1, CDC14A, ENDOU, HIGD1B, FOXRED2, ADCYAP1,
ITGB5, PUDP, CBLL1, CLDN7, AK2, IRS4, TKFC, FAM53C, GUCY1B2, COL4A3, MPIG6B, GZMA, SPEN, DDX28, FAM3A, PHKB, EMC7, EIF3M, SPACA9, ALOX15, NPC1, GDI2, JPT2, C5, COQ8B,
ARFGEF1, BBX, ANP32A, RNF34, TAX1BP1, CPD, HNF4G, AGO2, ARHGAP28, ERLIN1, DLEC1, BAP1, FOXE1, ADRA2B, FSCN1, ACAP1, ARHGEF3, CNTN1, AKR1C2, CNPY2, PCLAF, EGF, ETV5, ACTN2, C11orf71,
CZIB, MAP3K7, STIMATE, EOLA1, ANKRD17, ALDH7A1, MPC2, DCAF11, NOTCH1, ATP11A, GCFC2, CAPN10, CGGBP1, HDC, EN1, LSM14A, ACP2, EPN2, CACNG5, PLS1, CRBN, MNAT1, FRS3, TBC1D1, CFH,
JUN, GALR2, INVS, ABR, DNMT3L, ENTPD1, KLHDC2, SSBP2, PAX4, VWA7, AOX1, CHMP1B, XPNPEP2, HLA-C, SYK, HSD17B11, ELAVL1, EDEM3, KDM4A, PPARG, CHRNA9, MYRF, PLCE1, CDH17, TRMO,
HEMK1, RPA2, CRELD1, CREM, CYB5A, ATP11B, HCG9, MARS1

Down-regulated or lower (242):
ERG28, CHL1, IQGAP1, GUCY1A2, ATP6V1D, GNAS, PECR, BCL6, ELOVL5, SATB1, ZDHHC6, CASKIN2, TXNL4B, GFPT1, NRAS, CRYBB1, LRRC41, WSB1, AMH, CDK16, PSMB10, PTK2, CAPN3, GAS7, BCLAF1,
DUSP3, ARHGAP26, CD164, CDH2, PCM1, BBLN, CDC14A, CDHR5, EGFR, BBS7, CDC16, FBXW4P1, ASTN1, COL1A1, DOT1L, NT5DC2, CDC123, WNT6, CCL8, MEF2C, MYO1F, ANKLE2, ACTB, CDC25C, BCKDHB,
CRYAB, CALU, ASB1, C11orf58, PYGL, CD86, RECK, CNPY2, LAMA3, CYP1A1, CRYZ, MAP3K12, OXCT1, PIP4K2B, STAT5B, ADAM5, CLDN11, ACTR5, C7, PSMD10, ANXA3, ELAVL4, ZNF287, P2RY2, COX5B,
ZNF862, GABPB1, GRK3, ADRB2, CACNA1I, CHRNA4, CLUL1, ADAMTS2, CTTN, AAAS, FKBP14, CMAHP, CCNK, CES3, GPX7, KIF14, COA1, KLF3-AS1, NRTN, CAPZA1, LAGE3, CASK, ADGRE3, YRDC, CRKL,
ASGR1, AKAP17A, IFFO1, ARL6IP4, LBR, AURKA, DHRS7B, CACNG2, IFRD2, CLSTN1, UBE2L6, SHLD2, BAHD1, JMJD6, CCT5, EPHA4, GABPA, MACF1, CENPA, DNAAF1, COPB2, PMS2P3, AGER, GRN, BACE2,
MYL9, FGFR3, FBN2, NR4A3, AMD1, RAB27A, IDS, IL1R1, NIBAN1, DEGS1, CYP2C9, ADAMTS7, ACKR4, ANKHD1, ADGRA2, TRMO, ADGRB1, AGGF1, ENPP1, TGFBR2, HS6ST1, PAFAH1B3, DBN1, CRB1, ZSCAN2,
BCAR3, DPYS, CD47, EED, TEDC2, AFF1, DOCK9, COX6A1, LHX1, FOLH1, CTNNA1, GABRP, TOR1A, SHC1, POLG2, CDKL5, BBIP1, DLX4, CACNG1, TRAM2, KIFBP, INSIG1, CRK, IKBKE, APC2,
CDH18, CCL22, RPL39L, AHCYL2, ALAD, GABRG2, CHD9, H2AC6, H2AZ2, APOA1, OPLAH, COL4A6, TIMM17B, H2AC8, ACOT7, CDC14B, CIAPIN1, BDH1, TRAPPC13, CNOT4, CALM3, APAF1, PTPRC, LHCGR, CMA1,
CDC27, CDC25A, EIF4EBP1, ADAM3A, CETP, FXYD7, CSGALNACT2, BTN3A1, C14orf93, SACK1E, FN1, CENPN, JMJD7, CHST3, LINC01565, ARL1, DCAF8, ADCY1, SRC, GPLD1, CCL18, AKTIP, DCAKD, PLCB3, FAM131A,
H2AC4, FLAD1, FLJ11292, NENF, LSR, ASNS, CTSE, WASF3, ASB8, NRSN2, FXYD3, GK, NRP1, CLTB, CLEC5A, NUP133, ARHGAP25
